# MGS448 Human left ventricle post partum cardiomyopathy v healthy GSE1145

Organism: Homo sapiens
Source: Enrichr library SysMyo Muscle Gene Sets
Set type: genes differentially expressed in disease samples or models against controls
Resource: http://sys-myo.rhcloud.com/

Down-regulated or lower (214):
ABCF1, AC007967.3, AC008753.4, AC026271.5, ACAP1, ACAP3, ADAMTS16, ADCK5, ADCY9, ADD1, AEN, AKAP8, ALG12, ALS2CL, AMPD2, APEX2, APOL2, ARHGEF17, ARHGEF19, ARMC6, ASXL2, BAG6, BCR, BOP1, C6orf47,
CAPN1, CCDC127, CCDC92, CCNJL, CDK2, CDK9, CDRT15L2, CELF3, CES4A, CHP1, CHPF2, CIC, CIMAP1D, CLCN6, COLGALT1, CPTP, CSK, CTD-2619J13.27, CYP11B2, DDX39A, DEDD, DENND4B, DGAT1, DHCR7, DHX16,
DHX37, DNM2, DOHH, DUS1L, ECE1, EFTUD2, EIF2B4, EIF3G, ELAVL1, ELL, EMP3, EPHB4, EPN1, EPO, ERBB2, EXOC3, EZR, FAM171A2, FAT1, FBXL15, FLII, FLNC, FTX, GALK1, GCN1,
GGT7, GIGYF1, GPATCH4, GPR162, GPR45, GREP1, GRIPAP1, GRWD1, H4C5, HDHD3, HERC2, HEXD, HMG20B, HNRNPAB, HNRNPCL1, HSPG2, IGLV1-40, IL34, IL3RA, INPPL1, INTS5, ITGA3, JUP, KANK2, KIFC3,
LBH, LHB, LMNA, LMNB2, LYPLA2, MED16, MEF2D, MIGA2, MIX23, MLLT1, MMS19, MOCS1, MOGS, MORC2, MORC2-AS1, MRPL28, MSANTD2, MYOG, NACC2, NANS, NCAM1, NCLN, NECTIN2, NKX2-5, NOP14,
NR2F6, NRSN2, NUBP2, OBSCN, OPLAH, OTUB1, PAF1, PDE1B, PHETA1, PLEC, PLEKHH3, PLXNB1, POGZ, POLG, PPFIA3, PPP6R3, PQBP1, PRKAR2A, PRORY, PRPF8, PRRC2A, PTDSS2, PTGER1, PUF60, PWWP2B,
RAB5B, RBM6, RBPMS2, RN7SL301P, RNF41, RP11-138A9.1, RP11-175O19.4, RP11-433M22.2, RP13-616I3.1, RPS6KB2, SAFB, SAFB2, SCNN1D, SDCBP2, SHARPIN, SLC12A4, SLC25A44, SLC41A1, SLC45A1, SLC4A2, SLC4A3, SLC7A4, SNAPC2, SND1, SNHG16,
SNRPB, SPRYD3, SPTBN5, SRF, SRL, SSC4D, ST3GAL4, STAT2, SUN2, TAOK2, TDRD10, TGM2, TLE2, TMEM115, TMEM151A, TMEM259, TMIGD2, TOM1, TRABD, TSC2, TTC38, TTN, TUBB4B, TYK2, UBAP2,
UBE2G1, UNK, USP5, UVSSA, VASP, WDR7, YKT6, ZBTB20, ZBTB43, ZNF316, ZNF318, ZNF865, ZNHIT2, ZSWIM8

Study: GSE1145
